# CPC011 A549 24H-isoquercitrin-10.0

Organism: Homo sapiens
Source: Enrichr library LINCS L1000 Chem Pert
Set type: genes differentially expressed after treatment with a drug or compound
Resource: https://clue.io/

Up-regulated or higher (90):
- ABCA4 (ATP binding cassette subfamily A member 4)
- ABL1 (ABL proto-oncogene 1, non-receptor tyrosine kinase)
- ADAMTS8 (ADAM metallopeptidase with thrombospondin type 1 motif 8)
- AFM (afamin)
- APC (APC regulator of Wnt signaling pathway)
- APC2 (APC regulator of Wnt signaling pathway 2)
- ARHGAP28 (Rho GTPase activating protein 28)
- ASAP3 (ArfGAP with SH3 domain, ankyrin repeat and PH domain 3)
- ASCL1 (achaete-scute family bHLH transcription factor 1)
- ATAD2 (ATPase family AAA domain containing 2)
- BATF (basic leucine zipper ATF-like transcription factor)
- BHLHE40 (basic helix-loop-helix family member e40)
- BIRC2 (baculoviral IAP repeat containing 2)
- BTF3 (basic transcription factor 3)
- CA12 (carbonic anhydrase 12)
- CACYBP (calcyclin binding protein)
- CAMK2B (calcium/calmodulin dependent protein kinase II beta)
- CASQ2 (calsequestrin 2)
- CAV1 (caveolin 1)
- CBFA2T2 (CBFA2/RUNX1 partner transcriptional co-repressor 2)
- CDC20 (cell division cycle 20)
- CDC42EP1 (CDC42 effector protein 1)
- CDK2 (cyclin dependent kinase 2)
- CDKN1B (cyclin dependent kinase inhibitor 1B)
- CDKN2D (cyclin dependent kinase inhibitor 2D)
- CDS2 (CDP-diacylglycerol synthase 2)
- CFAP45 (cilia and flagella associated protein 45)
- CGREF1 (cell growth regulator with EF-hand domain 1)
- CHERP (calcium homeostasis endoplasmic reticulum protein)
- CHRDL1 (chordin like 1)
- CIZ1 (CDKN1A interacting zinc finger protein 1)
- CLCN7 (Cl-/H+ antiporter 7)
- CLCNKB (chloride voltage-gated channel Kb)
- CLDN18 (claudin 18)
- CLPX (caseinolytic mitochondrial matrix peptidase chaperone subunit X)
- CLTA (clathrin light chain A)
- CNKSR1 (connector enhancer of kinase suppressor of Ras 1)
- COL1A1 (collagen type I alpha 1 chain)
- COL6A1 (collagen type VI alpha 1 chain)
- COLGALT2 (collagen beta(1-O)galactosyltransferase 2)
- CR2 (complement C3d receptor 2)
- CRISP1 (cysteine rich secretory protein 1)
- CRISP3 (cysteine rich secretory protein 3)
- CRK (CRK proto-oncogene, adaptor protein)
- CYP2R1 (cytochrome P450 family 2 subfamily R member 1)
- DLGAP1 (DLG associated protein 1)
- DLGAP4 (DLG associated protein 4)
- DNAH3 (dynein axonemal heavy chain 3)
- DNAJC9 (DnaJ heat shock protein family (Hsp40) member C9)
- DOK4 (docking protein 4)
- DPYD (dihydropyrimidine dehydrogenase)
- DPYSL4 (dihydropyrimidinase like 4)
- DSG2 (desmoglein 2)
- EIF3M (eukaryotic translation initiation factor 3 subunit M)
- EP400 (E1A binding protein p400)
- ERAL1 (Era like 12S mitochondrial rRNA chaperone 1)
- FAIM (Fas apoptotic inhibitory molecule)
- FBXL12 (F-box and leucine rich repeat protein 12)
- FLJ42627 (uncharacterized LOC645644)
- GADD45B (growth arrest and DNA damage inducible beta)
- GGA2 (golgi associated, gamma adaptin ear containing, ARF binding protein 2)
- GHR (growth hormone receptor)
- GMNN (geminin DNA replication inhibitor)
- GNAI3 (G protein subunit alpha i3)
- GNB5 (G protein subunit beta 5)
- GPR12 (G protein-coupled receptor 12)
- GRN (granulin precursor)
- GTF2H3 (general transcription factor IIH subunit 3)
- HBS1L (HBS1 like translational GTPase)
- HS3ST3A1 (heparan sulfate-glucosamine 3-sulfotransferase 3A1)
- IFT122 (intraflagellar transport 122)
- KBTBD11 (kelch repeat and BTB domain containing 11)
- KIR2DS5 (killer cell immunoglobulin like receptor, two Ig domains and short cytoplasmic tail 5)
- MISP (mitotic spindle positioning)
- MSH6 (mutS homolog 6)
- NAXD (NAD(P)HX dehydratase)
- NOS3 (nitric oxide synthase 3)
- NOTCH1 (notch receptor 1)
- PTGER4 (prostaglandin E receptor 4)
- RAP1GAP (RAP1 GTPase activating protein)
- RPL39L (ribosomal protein L39 like)
- SIRT3 (sirtuin 3)
- SPAG4 (sperm associated antigen 4)
- STAMBP (STAM binding protein)
- STIMATE (STIM activating enhancer)
- TLCD3A (TLC domain containing 3A)
- TRIM13 (tripartite motif containing 13)
- TRIM2 (tripartite motif containing 2)
- VAV3 (vav guanine nucleotide exchange factor 3)
- ZC3H7B (zinc finger CCCH-type containing 7B)

Down-regulated or lower (32):
FAT1, BSPRY, ZNF84, IPO9, ZNRF4, ZZEF1, MRPL19, EIF4EBP1, GABRR2, NREP, ZPBP, ZNHIT2, IL12A, ZP2, ZSCAN12, POLR1HASP, ZNF862, CDK7, ZSCAN16, ZRSR2, BCAR3, ZNF839, OGT, PGRMC1, JAG1,
CEP290, ZNHIT1, ZYX, ATP6V0C, ZNF93, ZNF783, SH3BP5
